Organism: Homo sapiens
Source: Harmonizome dataset Tahoe Therapeutics Tahoe 100M Perturbation Atlas
Set type: drug perturbation
Association: gene-drug perturbation associations by differential expression of gene following drug perturbation
Measurement: gene expression by RNA-seq

Increased expression (100):
ACTG1, MYH9, SAMD4A, PLEC, NDRG1, EEF2, TRIO, LAMC2, ITGA2, EXT1, LOC112694756, TMSB4X, RPL37, IGFBP3, DCBLD2, HLA-B, RPL35A, SMAD3, FTH1, EFNA5, DSPP, HSPA8, HNRNPH1, EEF1G, FTL,
RPL23, NAV2, SDC4, VEGFA, NONO, AHNAK2, KRT8, BHLHE40, HIVEP2, RPL3, MSN, HLA-A, APLP2, HNRNPA1, MYL6, ISG15, MYO5B, TNIP1, LMO7, LAMB3, NFKBIZ, RPL9, EEF1A1, ATXN1, EGFR,
LPP, FLNA, FBXO32, NUMA1, RALGPS2, DYNC1H1, RNF213, ITGA3, STAT1, SON, RPL11, AKAP13, MACF1, LIMCH1, HNRNPA2B1, INTS6, TEAD1, SVIL, PGBD5, MT2A, INPP4B, DBN1, SPTAN1, KRT18, ANO6,
IFI27, MICAL3, ZSWIM6, ABTB2, RPL13A, CNBP, LDHA, GRB10, RPS27, IFITM3, ATP11A, ARHGEF3, BRD2, SLC2A1, MX1, RPS17, SUPT6H, HDAC9, NR3C1, ARHGAP5, DST, GOLGA3, CALM1, SRRM2, DOCK5

Decreased expression (100):
- GAPDH (glyceraldehyde-3-phosphate dehydrogenase)
- HSPA5 (heat shock protein family A (Hsp70) member 5)
- PTMA (prothymosin alpha)
- POTEF (POTE ankyrin domain family member F)
- FN1 (fibronectin 1)
- ERO1A (endoplasmic reticulum oxidoreductase 1 alpha)
- PABPC1 (poly(A) binding protein cytoplasmic 1)
- UBC (ubiquitin C)
- HMGA1 (high mobility group AT-hook 1)
- NAMPT (nicotinamide phosphoribosyltransferase)
- S100A10 (S100 calcium binding protein A10)
- RBPJ (recombination signal binding protein for immunoglobulin kappa J region)
- RPL8 (ribosomal protein L8)
- RPS23 (ribosomal protein S23)
- TM4SF1 (transmembrane 4 L six family member 1)
- MAP4K5 (mitogen-activated protein kinase kinase kinase kinase 5)
- HSP90AA1 (heat shock protein 90 alpha family class A member 1)
- TFG (trafficking from ER to golgi regulator)
- KMT2E (lysine methyltransferase 2E (inactive))
- GOLGA4 (golgin A4)
- ARID4B (AT-rich interaction domain 4B)
- NUCKS1 (nuclear casein kinase and cyclin dependent kinase substrate 1)
- NPEPPS (aminopeptidase puromycin sensitive)
- FNDC3B (fibronectin type III domain containing 3B)
- TSC22D2 (TSC22 domain family member 2)
- KDM5B (lysine demethylase 5B)
- TOP1 (DNA topoisomerase I)
- CCND1 (cyclin D1)
- DEK (DEK proto-oncogene)
- ZFP36L1 (ZFP36 like 1 zinc finger CCCH-type)
- ZNF292 (zinc finger protein 292)
- GARS1 (glycyl-tRNA synthetase 1)
- P4HB (prolyl 4-hydroxylase subunit beta)
- UBA6 (ubiquitin like modifier activating enzyme 6)
- RNF145 (ring finger protein 145)
- MDK (midkine)
- TMEM123 (transmembrane protein 123)
- GPBP1 (GC-rich promoter binding protein 1)
- GNAS (GNAS complex locus)
- WASF2 (WASP family member 2)
- DYRK1A (dual specificity tyrosine phosphorylation regulated kinase 1A)
- WAC (WW domain containing adaptor with coiled-coil)
- CCNL1 (cyclin L1)
- CCNI (cyclin I)
- CD2AP (CD2 associated protein)
- ADAM9 (ADAM metallopeptidase domain 9)
- TOP2A (DNA topoisomerase II alpha)
- RAB1A (RAB1A, member RAS oncogene family)
- USP3 (ubiquitin specific peptidase 3)
- RLF (RLF zinc finger)
- MARCHF6 (membrane associated ring-CH-type finger 6)
- MKLN1 (muskelin 1)
- RBM39 (RNA binding motif protein 39)
- SLMAP (sarcolemma associated protein)
- RBM25 (RNA binding motif protein 25)
- DSTN (destrin, actin depolymerizing factor)
- FAM13A (family with sequence similarity 13 member A)
- SETD5 (SET domain containing 5)
- CDC73 (cell division cycle 73)
- RPL32 (ribosomal protein L32)
- ZNF207 (zinc finger protein 207)
- HSPB1 (heat shock protein family B (small) member 1)
- RAB7A (RAB7A, member RAS oncogene family)
- PDIA3 (protein disulfide isomerase family A member 3)
- ZFAND3 (zinc finger AN1-type containing 3)
- ERC2 (ELKS/RAB6-interacting/CAST family member 2)
- UBE2D3 (ubiquitin conjugating enzyme E2 D3)
- TAX1BP1 (Tax1 binding protein 1)
- TMEM263 (transmembrane protein 263)
- CERT1 (ceramide transporter 1)
- RPS15 (ribosomal protein S15)
- LMAN1 (lectin, mannose binding 1)
- LY6E (lymphocyte antigen 6 family member E)
- PHLDA2 (pleckstrin homology like domain family A member 2)
- MEF2A (myocyte enhancer factor 2A)
- MIS18BP1 (MIS18 binding protein 1)
- RIOK3 (RIO kinase 3)
- UPP1 (uridine phosphorylase 1)
- RPS8 (ribosomal protein S8)
- MAP4 (microtubule associated protein 4)
- SCD (stearoyl-CoA desaturase)
- LYN (LYN proto-oncogene, Src family tyrosine kinase)
- HIF1A (hypoxia inducible factor 1 subunit alpha)
- QKI (QKI, KH domain containing RNA binding)
- DHX9 (DExH-box helicase 9)
- PRRC1 (proline rich coiled-coil 1)
- HMGB1 (high mobility group box 1)
- SMURF2 (SMAD specific E3 ubiquitin protein ligase 2)
- KLHL24 (kelch like family member 24)
- CDK17 (cyclin dependent kinase 17)
- HSP90B1 (heat shock protein 90 beta family member 1)
- CSDE1 (cold shock domain containing E1)
- SSBP2 (single stranded DNA binding protein 2)
- SMCHD1 (structural maintenance of chromosomes flexible hinge domain containing 1)
- G2E3 (G2/M-phase specific E3 ubiquitin protein ligase)
- NOP58 (NOP58 ribonucleoprotein)
- AREG (amphiregulin)
- TRA2A (transformer 2 alpha homolog)
- SPAG9 (sperm associated antigen 9)
- PSMD14 (proteasome 26S subunit, non-ATPase 14)

Set: Oxaliplatin_NCI-H2347
Oxaliplatin perturbation in NCI-H2347 cell line (Tahoe Therapeutics)
